BRD-K05248013
Homo sapiens, Harmonizome dataset LINCS L1000 CMAP Chemical Perturbation Consensus Signatures

Set type: small molecule perturbation
Association: gene-small molecule associations by differential expression of gene following small molecule perturbation
Measurement: gene expression by L1000 assay

Increased expression (50):
ELP1, SH3BP5, XIC, ELOVL6, SLC1A4, PFKL, P2RY1, BRINP2, AKT3, GATD3, GSPT2, DNM1L, GLDC, GRIA3, BRWD1, RAB11FIP2, EPO, EHD3, GP6, PARP11, RIC3, CDH2, POGLUT1, LPA, UBE2G2,
WDR33, RABL6, DEXI, CAND1, GPR22, GTF2I, OR3A2, PARD6B, FOXE3, FKTN, PREPL, OR12D2, BDNF, IGFBP7, GPR183, SLITRK3, CASQ2, RASGRP2, NOL8, ZNF493, MAT2A, MINDY2, CYBB, MEOX2, ARHGEF9

Decreased expression (83):
RPS4Y1 ENOSF1 RPL19 RPL37A PSMD4 RPS27 RPL32 RPS5 RPS24 CALML4 KDELR3 RPL6 RPLP1 COG2 GALNT8 PLCB3 CCDC86 EIF3H CCNE2 XPNPEP2 CYP1A1 CREB3L2 HGD RPL23A MRPL48
MKNK1 RPL30 LINC01963 RPS14 RPL41 RPL31 RPL4 RPL7A TMC5 CFAP45 RPS13 RPL37 RPSA FAF1 SF3B4 RPS25 RPS18 FNDC11 CISH NGRN COX8A RING1 RPL18 DNAH6 RPS10
DEDD RACK1 KDM5D RPL27A TPPP3 CLK3 RPL15 ABCC6 GBX1 TEX30 CYP1B1 TRIP4 MUC13 CCL1 RPS11 CSNK2B SLC7A9 OASL MEA1 MC1R AIP IL9R REEP5 RPS15 IFT46
RPS23 SGMS1 ADORA3 C2CD3 ANXA11 FURIN TJAP1 RPS16
